Markers Of Red Nucleus In Mesencephalon PMID22996553
Mus musculus, Enrichr library HDSigDB Mouse 2021

Study: PMID:22996553
Set type: gene signatures collected for Huntington's disease research
Resource: https://www.hdinhd.org/

Genes (152):
Nek3, Dmrt2, Ldlrap1, Ttn, Cyb5r2, Ctsl, Tmtc2, Rhbdl2, Klhl4, Dmbt1, Rassf2, Sall1, Gpr62, Enpp6, Tspan15, Cryab, Slain1, Abtb2, Tyms, Synpr, Prr18, Rab7b, Synj2, Erbb3, Sgk2,
Ndrg1, Plp1, Rasgrp3, Clmp, Creb5, Ppp1r14a, Klk6, Sh3tc2, Hsd11b1, Cd22, Ldb3, Mbp, Mal, Tmem125, Cmtm5, Slc5a11, Plpp2, Tmem98, Folh1, Rhou, S1pr5, Jpt2, Rnf125, Grik1, Adamts4,
Lpar1, Fam107b, Bcas1, Smpx, Myot, Trim59, Usp54, Emilin2, Ppp1r17, Tmem215, Fmo4, Tmem139, Mboat1, Igsf11, Cd9, Elovl1, Tmem144, Pcsk6, Dbndd2, Kcnj2, Gldn, Mob3b, Ccne2, Ada, Col4a5,
Recql5, Sim1, Syt6, Tmem63a, Mtmr10, Sema3b, Lipe, Fa2h, Nde1, Selenop, Cdh19, Nkx6-1, Cndp1, Capn3, Pmp22, Nipal4, Reep3, Sema4d, Mog, Ngfr, Lrp2, Pcp4l1, Nkx6-2, Carns1, Lgr5,
Btbd16, Cldnd1, Septin10, Cers2, Cilk1, Pld1, Rnase1, Ifit2, Gpr37, Ramp3, Slc12a2, Hapln2, Pou2af1, Prr5l, Hspa2, Cyp27a1, Prl, Itga2, Thsd4, Slc31a2, Apod, Enpp2, Opalin, Layn, Sphkap,
Gal, Nkx2-2, Clmn, Hhip, Ninj2, Wipf1, Cnksr3, Plaat3, Tspan8, Aspa, Pacc1, Ermn, Pcolce2, Mobp, Tll2, Plekhh1, Gjb1, Fbn1, Evi2a, Aif1l, Capn13, Efs, Slc45a3, Card14, Sec14l5,
Rbp7, Anln
